Organism: Homo sapiens
Source: Enrichr library Sciplex Drug Perturbation Signatures 2025
Set type: genes differentially expressed after treatment with a drug or compound
Resource: https://jaspar.elixir.no/

Up-regulated or higher (500):
AAMDC, ABL1, ACAP2, ACSS2, ACTG1, ADAR, ADGRL1, ADNP, AFDN, AFF4, AGPS, AK1, AK3, AKIRIN1, AMMECR1, ANKFY1, ANKLE2, ANKRD28, AOPEP, AP1S2, AP2S1, APLP2, APTX, AQR, ARAP3,
ARFGEF1, ARHGAP17, ARHGAP24, ARHGAP6, ARHGEF12, ARID1A, ARID1B, ARID4B, ARIH2, ARMC8, ASH1L, ASXL1, ASXL2, ATAD2, ATL2, ATP2B1, ATP5F1A, ATP5MC3, ATP6V1E1, ATXN2, ATXN2L, ATXN3, ATXN7L1, AVL9, BAZ1A,
BAZ1B, BCAP31, BCAS3, BCL6, BLCAP, BLMH, BLVRB, BRCA1, BRD10, BRD4, BRIP1, BRWD3, BST2, BTBD7, BTBD9, BTF3L4, C2CD2, CAAP1, CAMKMT, CAMTA1, CAPNS1, CAPZB, CCAR1, CCNF, CCT4,
CD151, CD320, CDC42BPB, CDCP1, CDIN1, CDKAL1, CEP104, CEP162, CFH, CHCHD3, CHD1, CIP2A, CLASP1, CLCN5, CLIC1, CLIC4, CLIP1, CMBL, CMC1, CMC4, CMIP, CMSS1, CNST, COG5, COMT,
COPA, CORO1C, CPSF4, CREB3L2, CREM, CRY1, CTCF, CUX1, CWC22, DBF4B, DDX56, DDX6, DENND6A, DERL1, DESI2, DGCR2, DGKH, DHX9, DMD, DNAH14, DNAJA3, DNAJC16, DOCK2, DOCK8, DYNC1LI1,
DYNC2I1, E2F7, ECPAS, EDEM3, EHBP1, EIF3E, ELOVL5, ENOSF1, ENSA, EPRS1, ERCC6L2, ETNK1, EXOC2, EXOSC7, EZH2, FAM13A, FAM3C, FAU, FBXL13, FBXL5, FBXO28, FBXO42, FBXW8, FDFT1, FGF13,
FLNB, FLVCR1, FNDC3B, FOXN2, FRS2, FTL, FTO, FUS, GABPB1, GABRG3, GALNT15, GATAD2A, GDI2, GFPT1, GLCCI1, GLUL, GMPR, GNL3, GPCPD1, GTF2H3, GTF2IRD1, GTF3C1, H3-3B, H4C8, HAUS8,
HBG1, HBG2, HCFC1, HDAC8, HDLBP, HECTD1, HERC2, HERC4, HIC2, HIP1, HLCS, HMGCS1, HNRNPD, HNRNPU, HS2ST1, HS3ST3A1, HSDL2, HSP90B1, ICE2, IKBIP, INO80, INTS4, IP6K1, IPO9, IQGAP2,
IQGAP3, IQSEC2, ITCH, ITGAV, ITPR1, JMJD1C, KANSL3, KATNBL1, KCMF1, KDM2A, KDM2B, KDM5A, KEL, KIF13A, KNTC1, LATS1, LIMS1, LIN9, LMNA, LOC112694756, LONP2, LPIN2, LRPPRC, LSM2, LSM3,
LYRM2, MACO1, MAP2K1, MAP3K20, MAP4K3, MAP4K5, MAPK1, MARCHF3, MARK4, MCM8, MCM9, MDN1, MECR, MED13, MED13L, METAP1, MGME1, MIMS1, MINDY3, MKI67, MOB1B, MOCOS, MON2, MRPL47, MSH3,
MSMO1, MUSK, MVK, MYH10, MYL6, NACC2, NAE1, NCAPG, NCOA1, NCOA2, NCOA3, NCOA6, NDRG1, NDUFAB1, NDUFAF6, NEDD4L, NIBAN1, NOL10, NRXN3, NSD3, NSUN6, NUDC, NUP210, NUP214, NUP43,
NUP62, NVL, OGDH, OLA1, OSBPL8, OSTC, OXCT1, OXSR1, P2RX1, PACSIN2, PCDH9, PCDHB16, PCMT1, PDIA4, PEAK1, PHB2, PHF12, PHF14, PHIP, PIGU, PIK3C2A, PJA2, PKM, PLIN3, PLK4,
POM121C, POTEF, POU2F1, PPIL2, PPP1R12B, PPP4R3B, PPTC7, PRAME, PRELID2, PRIM2, PRKDC, PROS1, PRPF8, PSEN1, PSMD2, PSMD4, PTPN12, QKI, QPRT, RAB10, RAB27A, RAB28, RAB5A, RAB6A, RABGAP1L,
RACK1, RAD51B, RALGAPB, RAPGEF1, RAPGEF2, RBFOX2, RBM39, RELN, RERE, REV3L, RFC3, RFX7, RIOK3, RNASE3, RNF138, RNF157, ROBO2, ROCK1, ROCK2, RPL11, RPL15, RPL18A, RPL23, RPL34, RPL37,
RPL37A, RPL6, RPN1, RPN2, RPS18, RPS29, RPS5, RPS9, RPTOR, RSL1D1, RTN4, RUSC2, SARS2, SASS6, SCAF4, SCAF8, SCAMP3, SCFD1, SCMH1, SDCCAG8, SEC22B, SEC24C, SEC24D, SEC31A, SEL1L3,
SELENOI, SERPINH1, SETDB1, SF3B1, SF3B3, SFMBT2, SFTPA2, SGMS1, SH3BP5, SIK3, SIMC1, SIPA1L1, SLAIN2, SLC1A5, SLC25A12, SLC25A25, SLC29A2, SLC2A13, SLC35D1, SLC35E1, SLC39A7, SLC5A6, SLC71A2, SLTM, SMAP1,
SMARCAD1, SMARCC1, SMIM44, SMURF1, SNAP29, SNRPB, SNX1, SNX8, SPAG9, SPNS1, SREBF2, SRPK1, SRPK2, SRRM2, SRSF4, SRSF7, SSH2, ST13, ST3GAL2, ST3GAL3, STIL, STK38, STRBP, STRIP2, STXBP5,
SUCLG2, SUPT6H, TACC1, TAF3, TAGLN2, TBC1D5, TCOF1, TGFB1, THADA, THRB, THSD4, THUMPD2, TIMM44, TLK1, TMCO1, TMEM108, TMEM117, TMEM131L, TMEM164, TMEM50B, TMSB10, TNIK, TNRC6C, TOMM70, TOP1,
TPM3, TRA2A, TRAPPC12, TRIM33, TRIM37, TRIM44, TRPS1, TTC27, TTLL10, TUBD1, TUG1, TXN2, TXNIP, TYK2, UBE2B, UBE2I, UBE3C, UBR1, UBR2, UBR3, UNC13D, UNK, URB1, USP39, USP8,
USP9X, UVRAG, VASP, VPS26C, VRK2, VTI1A, WDFY3, XIAP, XKR3, XRCC4, YARS1, YWHAE, YWHAQ, ZBTB43, ZC3H7B, ZC3HC1, ZCCHC7, ZFAND3, ZNF106, ZNF236, ZNF445, ZNF638, ZNF655, ZNRF1, ZZZ3

Down-regulated or lower (499):
FHIT, FANCD2, USP37, LBR, SUMF2, TMEM165, MBD5, HSPG2, RHEB, VPS13D, LAPTM4B, PTP4A2, SIRT2, LRRFIP1, XYLB, MDM2, ASAP1, R3HDM2, CLTC, OPA3, NR3C1, MADD, ACO2, ZNF207, ZMPSTE24,
ZMYM2, SEC22A, UBE2K, MYL4, FASTKD1, SART1, TENT4B, RABGAP1, TYW1, CAP1, HERC1, SPTBN1, TNFRSF10A, NBAS, ARHGAP18, GATA3, UBE2D2, AGAP1, OTUD4, PRKCB, PLCL1, ADGRV1, UBE4B, RILPL1, RPRD2,
RHOBTB3, ZNF721, MAP1B, ANKRD27, RAD54L, CHST11, TMOD1, GOT2, MYB, TOP6BL, NEDD4, WDR27, GTPBP10, ZDHHC17, ANK1, ARHGEF3, UCK2, STAT5B, NLRP1, AIFM1, TOP2A, BIRC6, PTGES2, LDLR, DHDDS,
DIP2B, PSME4, MCU, PPP2R5A, EIF3A, NRDC, SCN9A, GPBP1L1, FANCI, SQLE, IGF1R, RPL28, ERI3, CRADD, SIK2, TMEM245, YEATS2, ABCB9, ZNF146, FZR1, GNGT1, RSRC1, MARCHF5, ATP2C1, AAK1,
GDNF, NRIP1, CDC42BPA, HP1BP3, DENND4C, PDE11A, TRIT1, NACA, TMC6, RASA2, TBCD, LARP4, IGF2BP2, STK40, GYS1, BCAT1, ARL5A, LONP1, PRKAR1B, CNTNAP2, CDC14A, CR1L, SEMA4B, ZFR, ERC1,
PTH2R, RFX3, ELOF1, FAM193B, HSPB1, CLINT1, ATP6V0A1, MAN1A2, SMC4, TAF8, ERGIC1, USP42, CENPE, FARS2, TRAPPC8, UBE2G2, ZYG11A, SMAGP, CFAP161, PHLPP1, GSR, RNF38, TMEM161B, UBR4, CHD9,
PLA2G12A, NEBL, ZFPM2, RCC1, TTC17, SLC25A1, GALNT1, TNRC6B, PIK3CB, CTBP2, PAIP2, ARHGAP11B, TEC, CTNNA1, TFCP2, PRRC2A, PLEKHA5, KIF14, SND1, NUDT4, HEATR1, NDUFS8, STIM1, UBE3D, DOCK9,
CALN1, KHSRP, RREB1, PSMD1, EIF4G2, IGF2BP1, DNAJC3, SOS1, GDA, TBCA, ZDHHC20, EGLN3, ST8SIA6, SCARB1, RRP12, CASK, PAPOLA, DIAPH1, PITPNB, TIMM17A, SCAI, ANKRD36C, FGFR1OP2, KPNA6, BPTF,
PAPSS1, PPIP5K2, THEM4, MIPOL1, EIF2S2, RSL24D1, BRI3BP, CDR2, TUBB4B, MARK3, CENPC, ELP2, NAP1L1, SPATS2, SFXN1, RORA, RHBDD2, TCF12, FAM171A1, TNPO3, TUSC3, RICTOR, TIAM2, DCAF1, NOL11,
SPTY2D1, RTN3, IARS2, ACBD6, MACC1, TTC7B, ALDH1A2, PPP6R2, ZBTB20, NAA40, MDH2, LEPROT, RPS6KA5, ETF1, NFATC3, SLC7A11, SF3B2, OFD1, ANKMY2, UBXN7, PRKCSH, PARD3B, TFDP2, UBB, INTS7,
AP1G1, NUMB, COMMD10, MACF1, KYAT1, ST6GAL1, SLC20A2, EXOC4, ABCC5, GNB1, GULP1, MIDEAS, CD63, ITFG1, SEC13, TCAIM, HECTD4, ABCF2, G3BP2, ZMYM4, SEC14L1, GSE1, TPX2, CKAP5, PDE3B,
GOLGA2, USP32, PARD6B, RHOT1, ZC3HAV1, MAP3K7, TASOR2, STXBP4, CENPF, MAML2, DCTN4, CA8, BTNL9, GMEB1, NUFIP2, EEF1D, TMEM135, SNX9, PIGN, PDZD8, CYTH1, FCHO2, FBH1, DNM2, ATP11C,
CCNI, GSPT1, EIF2S3, MFGE8, TRAK1, CSNK2A2, LMBR1, PSMA5, CFAP20DC, STX2, PCGF5, LSG1, CTTN, CNOT10, GPBP1, SNTB2, ENPP3, AGPAT5, GPC5, CCDC57, HSPA5, SLC38A1, ZFC3H1, RIC8B, MAP3K5,
USP24, TPP2, PRMT9, DNA2, ZC3H13, PRRC2C, ATP2A2, HDAC3, CPED1, MAPK6, SKIC3, BMP2K, TYW1B, SNX14, FNBP1, PHACTR4, SUZ12, UBE2J2, ZEB2, HNRNPUL1, WWC2, HNRNPC, CANT1, CAPZA1, BMPR2,
ZNF282, ZNF326, SPG21, ANO10, CREBBP, STON2, SLC39A10, BAZ2B, GPATCH8, SREK1, LARP1, PTK2, MYO16, SMAP2, BLZF1, PPP2R2A, GATAD1, EIF4G3, ATP2B4, AMBRA1, ARHGAP21, RPS8, METTL8, RAD21, RNF111,
RPS25, EIF1AX, RFX2, AFF1, EPS15, EIF1, CDK1, MYO18B, PRKCA, FBXW7, DDX52, MFSD11, EGR1, MROH1, SETD5, UBE2Z, CAPZA2, DHX57, MBOAT2, RAB11FIP1, DPM1, GTF3C4, YME1L1, FAM168A, ITGA2B,
KMT2A, TFR2, XPC, CCM2, ZNF367, NQO2, HBE1, ZRANB3, NOP58, AKAP9, CBFA2T2, MORF4L1, VPS13C, RFC2, MOSMO, COASY, UGGT2, ZBTB35, NFE2L2, SAP130, GALNT5, CLTA, PARK7, MAPK8, ZCCHC10,
ORC5, MBNL1, BUB1, RNF215, AIG1, PPP3CA, WRN, ATG7, SIRAL2, FAM117A, ACSM3, HMMR, SLC6A6, MCM4, PRPF40A, RIOK1, RHOA, CPEB1, TXNRD1, KCNMB3, CNOT4, SSBP3, MEF2C, ODR4, KIF2A,
SLC7A1, SMYD3, RAD18, N4BP2L2, IQCB1, ALDH18A1, LNX1, SRRM1, CKAP2, RNF169, KIF20B, H2BC8, AGO1, POLA1, NSD1, NCAPD3, ATG5, RAD9A, CUL5, SPRED1, EPB41, ANKRD17, CLEC16A, ERCC8, SNX25,
ANTXR2, UBN2, MYADM, TRMU, TRAPPC10, FXN, AHCTF1, YES1, PACS1, ECSIT, CERS6, EIF4G1, CBL, SEMA3A, TAC4, MZT2A, VARS1, SMAD3, FDPS, ETV6, HADHA, SON, CELF2, RPL35

Gene list: K562 AMISULPRIDE 1ΜM 24H
